Genes Down-Regulated In Expression In Quadriceps Muscle Of HSALR 20B Myotonic Dystrophy Mice (MOE430B Array) GSE14691
Mus musculus, Enrichr library HDSigDB Mouse 2021

Study: GSE14691
Set type: gene signatures collected for Huntington's disease research
Resource: https://www.hdinhd.org/

Genes (239):
Ap4e1, Plin5, Tecpr2, Appl1, Vgll3, Filip1l, Maob, Asrgl1, Ehd2, Slc9a6, Lsm14a, Msrb3, Cdc73, Dyrk2, Slc9a2, Klhl8, Ttll4, Gpcpd1, Mzt1, Afap1, Rnmt, Pard3, Nr3c1, Egflam, Zbtb41,
Ly6e, Adgrf5, Rmdn1, Ccpg1, Sc5d, Rgmb, Wnt9a, Prpf40a, Prkch, Pde12, Diaph2, Nin, Ociad2, Maip1, Hipk2, Tmed5, Adcy9, Pkn2, Lrrc39, Eif1ax, Strbp, Gpt2, Nbdy, Obscn, Syncrip,
Arcn1, Abcd2, Enho, Urgcp, Cryzl1, Hnrnpd, Lingo3, Tpgs2, Xtbd1, Slc45a4, Zfand3, Tmem64, Yipf6, Ahctf1, Zfhx3, Ptprb, Stxbp5, Lgi2, Cd300lg, Aga, Vezf1, Nedd4l, Adgrl2, Aldh5a1, Lonrf1,
Fam168a, Amotl1, Zmym2, Tmem143, Gucy1a1, Zdhhc18, Pofut1, Trnp1, Fhod1, Kctd6, Phf20l1, Fndc5, Cavin2, Prpf4, Sik2, Gpr146, Tmtc1, Mmrn2, Ermp1, Rhobtb1, Sec23ip, Lgr4, Arhgap29, Smurf2, Tppp,
Chm, Rbfox1, Cnih4, Plcd4, Atp2b1, Rora, Armc8, Ubr3, Kcnq4, Cyb5d2, Mkln1, Dcaf5, Atp8a1, Man1a2, Ccdc47, Pikfyve, Pias2, Calm1, Osbpl6, Atp11c, Maf, Agpat3, Tsc22d2, Rasal2, Pdp1,
Fbxl17, Med25, Dlc1, Cdh4, Tigar, Tmcc1, Gpihbp1, Dcun1d2, Tmem120a, Rictor, Lrrc8c, Jcad, C2cd2, Xpot, Igf1, Dhdh, Prkab2, Erlec1, Sorbs2, Slc16a10, Gbp11, Sema3g, Gspt1, Zdhhc3, Pgm2l1,
Cdk19, Rab3ip, Tdrd3, Atl2, Als2cl, Rfesd, S1pr3, Ube2v2, Tenm3, Fbxo31, Fastkd3, Sdf4, Ankle2, Zswim6, Ppfia1, Sec24a, Psip1, Optn, Serinc3, Nmrk2, Ddr2, Smox, Camk2a, C2, Camsap1,
Btaf1, Nr2f2, Rnf11, Ube2n, Arid2, Prkce, Mib1, Vps33a, Smim14, Lpar6, Vps13d, Acsl3, Plaat3, Rrm2b, Suco, Lrtm1, Tmcc3, Kif1c, Ppara, Ppm1f, Kcnf1, Fam78a, Mrln, Acbd4, Wwox,
Hook1, Mprip, Sp100, Rsf1, Spopl, Heca, Pcgf3, Jag1, Stxbp4, Kcnma1, Ddit4l, Tm9sf3, Chd1, Maoa, Arl4a, Ecpas, Cdc14a, Trappc6b, Dpp9, Slc27a1, Pds5b, Homer1, Smad3, Ttll7, Btbd3,
Gpd2, Bicd2, Alg10, Nrp1, Rabgap1l, Ikbkg, Emc1, Trabd2b, Kdm6b, Hoxc10, Ids, Nufip2, Crtc2, Kcng4
